# OAZ2

Organism: Homo sapiens
Source: CM4AI KOLF21J CRISPRi Gene Perturbation Atlas, Harmonizome

Up-regulated genes (263):
ABCC11, ACOT12, ADGRG7, AGR2, ALLC, AQP1, AQP7, ARGFX, ARIH2, ARL5A, ARMC10, ARPP21, ARSF, ASNS, ATP10B, B4GALNT2, BAD, BARHL2, BCL6, C22orf31, C2orf72, CABP5, CCDC15, CCER2, CD163,
CD226, CELA3A, CERKL, CETP, CFAP97, CHCHD2, CHRNA6, CHRNB3, CIMIP4, CIMIP6, CLEC12A, CNTF, COMMD9, CPB2, CPLX1, CPSF4L, CRYBB3, CTRB1, CX3CL1, CYLC1, CYP1A2, DEFB1, DHH, DNAJC5B, DOK2,
DPEP2NB, DPH7, DPM3, DPPA3, DQX1, DUSP11, EIF2AK1, ELANE, ELAVL4, EMC7, EMP1, EOMES, ESPL1, ETV2, EVA1B, EXTL1, FAM90A11, FANK1, FGF6, FLRT3, FOXD1, FOXK2, FZD1, GATA3, GCNT3,
GDF10, GH1, GLT1D1, GMFG, GML, GOLGA6L4, GOLGA8M, GPR12, GPR62, GPT, GREM1, GSTT4, GTSF1, H3-5, H3C14, HAX1, HES7, HKDC1, HNF1A, HOXB2, HYAL1, ICAM2, IFT70A, IGFBP1, IL15,
IL5, INHBC, INSRR, KDM5C, KIAA1755, KISS1, KLHL40, KLHL6, KLK15, KLRG1, LAIR1, LAPTM5, LCN12, LDHAL6B, LENG9, LGALS12, LHFPL3, LILRA4, LMOD2, LONRF3, LRP1, LRRC10B, LRRC72, LRRK1, LY6G6C,
LY6G6D, LYVE1, MAG, MAP1LC3B, MARCHF3, MBOAT4, MCFD2, MCM3AP, MCRS1, MDFIC, MED17, MEOX1, MFSD12, MIA, MIP, MSH3, MTTP, MXRA7, MYPN, NAALADL1, NBAS, NDP, NDST1, NEIL2, NETO2,
NIM1K, NKPD1, NMBR, NOMO2, NPC1L1, NR2F2, ONECUT3, OR10G4, OR10G8, OR2A1, OR52E4, OR56A5, OSCP1, OXT, PABPC5, PACSIN3, PADI6, PALS1, PAN2, PAQR4, PAX9, PCDHGB1, PCDHGB3, PDZD9, PDZRN3,
PGR, PHF24, PIGZ, PLIN5, PLVAP, PNLDC1, PNMA1, PNOC, POLL, POLR1C, POLR3K, PRDM16, PRR35, PSENEN, RAX, REELD1, RFPL2, RHBDL2, RPUSD4, RTP1, SAMD15, SCN2B, SERPINA10, SERPINA11, SETSIP,
SIM1, SLC22A10, SLC22A25, SLC29A2, SLC36A3, SLC39A8, SLC6A3, SLC9C2, SLPI, SLX1A, SMCO3, SNX20, SP5, SPATA25, SPATA31G1, SPDYE17, SPDYE9, SPINK6, SRGN, SRRD, SSX2IP, ST6GALNAC1, ST6GALNAC5, ST8SIA5, ST8SIA6,
SYNE3, TAS2R13, TBCE, TCF7L2, TEX48, TGM6, THSD8, TIGIT, TLE3, TLR7, TM4SF19, TM4SF20, TMEM225B, TMEM238L, TMIGD3, TMPRSS11A, TMPRSS4, TP53AIP1, TRMT1, TRPV6, TSPAN1, TSPAN7, TTC24, TTL, TXNDC2,
TXNDC8, UBE2T, UGT2B7, XKR3, YJEFN3, ZBTB8B, ZC3H10, ZCCHC12, ZDHHC11, ZDHHC17, ZIK1, ZNF503, ZNF768
